Microbiota Systemic Suppression Apoptotic GSE99504 1
Mus musculus, Enrichr library RNAseq Automatic GEO Signatures Mouse

Study: GSE99504
Set type: genes differentially expressed between conditions of a GEO RNA-seq study

Up-regulated or higher (250):
1700128F08Rik, 4930518I15Rik, 4930550C14Rik, A730015C16Rik, A730061H03Rik, Abca5, Abcc5, Abcd3, Abl2, Ccr9, Adam1a, Adam4, Adgrl1, Adh7, Ahi1, Akap19, Akap5, Alg6, Amigo3, Amotl1, Ank2, Anxa11, Arhgef15, Armcx4, Asic1,
Atad5, Atp11a, AU041133, Auts2, B930094E09Rik, Btnl9, C4b, Cacna1b, Camsap2, Cask, Ccdc8, Ccdc88a, Ccn6, Ccp110, Ccr6, Cd300a, Cd34, Cdc42bpa, Cdk8, Cep295, Cep85l, Chka, Chml, Ckm, Cldnd2,
Clspn, Cnga3, Cntn1, Col9a3, Cpa6, Crim1, Ctf2, Dcbld2, Dclk1, Dclk2, Deptor, Dhx33, Dnah7b, Dnase1, Dqx1, Eea1, Eogt, Ercc6, Erdr1x, Exph5, Fancm, Fgf2, Fktn, Fmnl2, Fsbp,
Garin3, Gclm, Gk, Glt8d2, Gm10233, Gm12020, Gm12346, Gm12424, Gm12844, Gm12879, Gm12944, Gm13199, Gm13323, Gm14098, Gm14444, Gm15812, Gm17709, GM20390, GM21897, GM21962, Gm26992, Gm28043, Gm3411, Gm3468, Gm3512,
Gm3636, Gm3667, Gm37515, Gm42718, Gm42878, Gm44790, Gm45015, Gm4835, Gm5380, Gm5697, Gm5844, Gm6211, Gm6611, Gm6736, Gm6793, Gm7008, Gm7816, Gm8108, Gm9392, Gm9755, Gm9938, H2ac4, Hddc3, Hdgfl3, Hemk2,
Hk3, Hmgn2-ps1, Hnrnpa1l2-ps, Hoxc9, Hspa12b, Hspa1l, Hykk, Ift57, Igsf6, Ikzf4, Il1rapl2, Inhba, Ino80, Insrr, Insyn2b, Itgb1bp2, Itgb8, Jam3, Kcna3, Kcnip4, Kcnq3, Kdm1b, Khdrbs2, Klhl23, Lrp8,
Lrrc73, Lrrc8b, Lrrtm2, Lypla1, Maneal, Mcf2l, Megf9, Morc4, Mpzl2, Mtx3, Myb, Myef2, Myh10, Myo5a, Ndnf, Nek11, Nr4a2, Otud4, Pacsin2, Palb2, Papss2, Paxip1, Pcdhgb7, Pggt1b, Pikfyve,
Pkp4, Plekhg4, Plk2, Polq, Pom121l2, Ppfia1, Ppfibp1, Ppip5k2, Pram1, Prom1, Pspc1, Pter, Ptprj, Pus7, Rai14, Rasal2, Rnf223, RP23-413O13.1, Rps13-ps4, Samd8, Saxo6, Sdk2, Sema6d, Shroom3, Shtn1,
Skint8, Slc16a6, Slc17a6, Slc23a1, Gda, Slc25a16, Sms, Snapc4, Snx16, Spaar, Spon1, Srgap1, Srsf11, Stard13, Syde2, Tecpr2, Tex14, Tmc5, Tmem245, Tmtc3, Tnfrsf11a, Tnfsf11, Topbp1, Tpbg, Tspan18, Ttll4,
Uba1y, Ubqln2, Upb1, Usp24, Usp31, Wfs1, Xpo4, Yap1, Yeats2, Ywhaq-ps3, Yy2, Zbtb39, Zdhhc2, Zfp114, Zfp300, Zfp329, Zfp365, Zfp582, Zfp791, Zfp968-ps, Zfp979, Zfp982, Zfp987, Zgrf1

Down-regulated or lower (250):
AI467606, Anxa11, Ap3s1-ps1, Ascc1, B2m, Bace2, BC051628, Bloc1s3, Calca, Carinh, Cd247, Cd3d, Cd52, Cfap157, Chdh, Chrna9, Cox6c, Cox7a2l, Crip1, Cstb, Cxcr6, Dbp, Dhrs3, Ebpl, Ech1,
Ecm1, Eef1b2, Erdr1x, Fam174c, Fau, Frat2, Gabarap, Gapdh-ps16, Glrx, Gm10073, Gm10155, Gm10269, Gm10275, Gm10392, Gm10420, Gm10481, Gm11313, Gm11703, Gm12164, Gm12537, Gm12933, Gm13135, Gm13147, Gm13160, Gm13321,
Gm13690, Gm13981, Gm14141, Gm14279, Gm15267, Gm15531, Gm15766, Gm15793, Gm15798, Gm17971, Gm18180, Gm19353, Gm20422, Gm28437, Gm29094, Gm3307, Gm37108, Gm4149, Gm42814, Gm4294, Gm43028, Gm4332, Gm43752, Gm44609, Gm4915,
Gm5148, Gm5218, Gm5451, Gm5829, Gm5921, Gm5976, Gm6075, Gm6344, Gm6394, Gm6467, Gm6485, Gm6564, Gm6794, Gm6855, Gm7278, Gm7536, Gm7556, Gm7867, Gm8566, Gm8860, Gm8976, Gm9493, Gm9645, Gngt2, Gpx7,
Gstk1, Gzma, H2-DMa, H2bc7, Hilpda, Igha, Ighv11-2, Igkv1-110, Igkv5-43, Il1r2, Isg15, Isoc2b, Bri3, Klk8, Krt18, Lars2, Lgals3, Lgmn, Lrrc8e, Lrtm2, Ly6a, Ly6c1, Mcee, Mettl23, Mif-ps,
Ms4a4d, Ndufa6, Ndufv3, Nkpd1, Nol3, Npc2, Nphs1, Nudt22, Nutf2-ps2, Ormdl3, Padi4, Pdlim4, Pfdn5, Plac8, Plpp2, Plpp7, Prdx5, Pycard, Ramp2, Rdm1, Rep15, Rnf114, RP23-145I16.3, RP23-62O7.9, RP24-447D19.3,
Rpl10, Rpl10-ps2, Rpl10-ps6, Rpl10a-ps1, Rpl11, Rpl12, Rpl13, Rpl13a, Rpl13a-ps1, Rpl14-ps1, Rpl18a-ps1, Rpl22, Rpl23, Rpl23a-ps3, Rpl24, Rpl26, Rpl27a, Rpl30, Rpl31, Rpl32, Rpl34, Rpl35, Rpl35a, Rpl37, Rpl37a,
Rpl38, Rpl39, Rpl39-ps1, Rpl7, Rpl9, Rpl9-ps1, Rps10, Rps11, Rps12-ps3, Rps12-ps4, Rps12l1, Rps13, Rps13-ps1, Rps15a, Rps15a-ps4, Rps16, Rps17, Rps18, Rps19, Rps19-ps4, Rps20, Rps21, Rps24, Rps25-ps1, Rps27,
Rps27a, Rps28, Rps29, Rps3, Rps4x, Rps7, Rps7-ps3, S100a1, S100a10, S100a13, Sdf4, Sec61g, Selenok-ps8, Selenow, Sit1, Slc22a13b, Sp110-ps2, Spaca1, Spg21, Ssr4, Supt4a, Surf1, Tesc, Thsd7b, Tmbim4,
Tmem219, Tmem256, Tmem59l, Tmem86a, Tmprss4, Tmsb10, Tpt1, Tpt1-ps3, Trav11, Trav6n-5, Trav9d-4, Trbv13-3, Trim17, Trpc1, Uba52, Ubl5, Uqcrh, Use1, Usp18, Vcpkmt, Washc3, Wnk4, Zbp1, Zfp960, Zfp969
